Set: vitamin a rattus norvegicus gpl85 gse3420 chdir
Species: Rattus norvegicus
Database: Enrichr library Drug Perturbations from GEO 2014
Study: GSE3420
Set type: genes differentially expressed after treatment with a drug or compound
Resource: http://www.ncbi.nlm.nih.gov/geo/

Up-regulated or higher (47):
Eef2 Pfn1 mt-Atp6 Rps17 Cox8a Tsc22d1 Fn1 Tspan3 Rps26 Tubb5 Mmp14 Rpl8 Rps12 Myl9 Clu Rpl6 Rps21 Tmsb4x mt-Co3 Rpl35 Rpl29 Tmsb10 Rps23 Cox6a1 Id3
Oaz1 Rpl18 Myl6b Col3a1 Rps9 Rpsa Cox4i1 Rpl18a Hbe1 Gpx1 Rpl37 Tuba1b Rpl15 Col1a1 Rps10 Ppia Rpl36 LOC687048 Ftl1 LOC100359613 Fau Tagln

Down-regulated or lower (29):
- mt-Cytb (cytochrome b, mitochondrial)
- Hspb1 (heat shock protein family B (small) member 1)
- Hspa8 (heat shock protein family A (Hsp70) member 8)
- Hbb-b1 (hemoglobin, beta adult major chain)
- Rplp0 (ribosomal protein lateral stalk subunit P0)
- Tagln (transgelin)
- Eln (elastin)
- Rpl8 (ribosomal protein L8)
- Actb (actin, beta)
- Rpl23a-ps20 (ribosomal protein L23a, pseudogene 20)
- LOC100363434
- Myl7 (myosin light chain 7)
- Pabpc4 (poly(A) binding protein, cytoplasmic 4)
- CRA
- Gnas (GNAS complex locus)
- Actc1 (actin, alpha, cardiac muscle 1)
- LOC257642
- Rps4x (ribosomal protein S4, X-linked)
- H19 (H19 imprinted maternally expressed transcript)
- mt-Nd4 (NADH dehydrogenase 4, mitochondrial)
- Rps16 (ribosomal protein S16)
- Ppia (peptidylprolyl isomerase A)
- Lox (lysyl oxidase)
- Hba-a2 (hemoglobin alpha, adult chain 2)
- Fkbp1a (FKBP prolyl isomerase 1A)
- Col5a1 (collagen type V alpha 1 chain)
- Myl6b (myosin light chain 6B)
- Uba52 (ubiquitin A-52 residue ribosomal protein fusion product 1)
- Nedd4 (NEDD4 E3 ubiquitin protein ligase)
